Gene list: CPC014 VCAP 6H-g3420-10.0
Species: Homo sapiens
Database: Enrichr library LINCS L1000 Chem Pert
Set type: genes differentially expressed after treatment with a drug or compound
Resource: https://clue.io/

Up-regulated or higher (19):
ADCY2, AKT1, ANXA2P1, ARID5A, ASRGL1, ATF2, ATN1, ATP2A3, BZW2, C2CD5, CDC45, CPA4, CYLD, CYP2A7, GYG2, JUN, KIF5C, MNAT1, RBM15B

Down-regulated or lower (15):
- ABCA5 (ATP binding cassette subfamily A member 5)
- ADRA1A (adrenoceptor alpha 1A)
- CDC14B (cell division cycle 14B)
- CLIP1 (CAP-Gly domain containing linker protein 1)
- COLGALT2 (collagen beta(1-O)galactosyltransferase 2)
- CREBL2 (cAMP responsive element binding protein like 2)
- ECPAS (Ecm29 proteasome adaptor and scaffold)
- HSPH1 (heat shock protein family H (Hsp110) member 1)
- IL16 (interleukin 16)
- KIAA0319L (KIAA0319 like)
- MELK (maternal embryonic leucine zipper kinase)
- NAXD (NAD(P)HX dehydratase)
- OR2W1 (olfactory receptor family 2 subfamily W member 1)
- PKLR (pyruvate kinase L/R)
- PLEKHH3 (pleckstrin homology, MyTH4 and FERM domain containing H3)
